Set: PARP2 KD human GSE43981 sample 703
Species: Homo sapiens
Database: Enrichr library Gene Perturbations from GEO
Study: GSE43981
Set type: genes differentially expressed after knockdown, knockout, mutation or overexpression of the named gene
Resource: http://www.ncbi.nlm.nih.gov/geo/

Up-regulated or higher (178):
MAGEA3, TIMP3, STOM, NT5E, TSPAN8, ARHGAP42, CYP39A1, FAT4, ABCB1, FADS2, RALGPS2, BAG2, CPN1, SULT2A1, MAT1A, IGDCC3, OSR1, VTRNA1-2, LIPG, SLC25A30, GK, PCOLCE, MASP1, JAML, G6PC1,
IL1RN, SELENBP1, TAFA4, SEPTIN6, IFIT5, SLC22A9, AGR2, IGSF1, TMT1A, WDR72, MRGPRX4, CDC6, ARID5B, CYP7A1, MAT2B, FAM3B, C1R, GAS2, APOM, C2, ELOVL2, HRG, PRCP, ARG1, AGTR1,
PTAR1, TTPA, MTTP, LIN28B, TXNIP, LEAP2, SULT1C4, F13B, EMP2, MPC1, SNORA38B, RAB11FIP4, DLK1, BHMT2, NUGGC, C5, ZNF670, FGA, MIXL1, CRYBG1, ANGPTL3, APOF, LIPA, PLPPR1, TKFC,
MASP2, TOX3, SPTLC3, SESN3, ABCG2, WNK3, CYP51A1, B3GNT1, TTR, ZNF385B, BPIFB2, ASRGL1, CFI, SCOC, ANG, PLG, RNU5D-1, RNU2-1, JUND, RNU5B-1, RDH11, SLC13A3, PCSK9, ACOX2, DNAJC12,
SLC22A10, MEP1A, PPM1L, PAQR9, CCL16, UGT2B17, BDH1, SERPINF2, CYP3A7, UGT2B4, ENPP1, AADAC, ELOVL6, SLC10A5, SNORA64, PCK1, RNU5A-1, SNORA20, RNF152, NAT2, SNORA22, GABRA3, FABP1, SERPING1, SORBS2,
DEPP1, TPTE2, IFITM3, HPR, AASS, PDGFRB, SPIC, COBL, SLC2A2, C1S, PRKAR1A, GYG2, MID1IP1, FGL1, SLC38A4, TNFSF10, CPB2, SERPINA11, HP, KNG1, ZNF578, HAL, VNN1, SLAIN1, SCN9A,
NR6A1, SLC16A10, PRTG, FGG, CPNE8, USP18, MBL2, PAPSS2, CSF3R, C8A, CCL20, CIDEB, CP, FAM117A, C4BPB, FDPS, FAM20A, PPARGC1A, PKIB, SERPINI1, LY75-CD302, DPYD, ERP27, RELN, GRHL1,
ADH1B, SLCO4C1, SNORA23

Down-regulated or lower (421):
ABCA5, ABCA9, ABLIM3, ABR, ADAM19, ADGRG1, ADGRL2, AHNAK, AHNAK2, AHSA2P, AKAP12, ALOX12P2, ALPK2, ALPL, AMY2B, ANK2, ANKRD36, ANKRD36B, ANKRD36C, ANO9, ANP32A-IT1, ANXA1, APOBEC3B, AQP7, ARAP2,
AREG, ARHGAP5-AS1, ARPC4-TTLL3, ARSI, ASAP2, ASH1L, ATOSB, ATP8A2, ATP9A, B3GNT5, BGN, BHLHE40, BIN3-IT1, BIRC3, BIRC7, BMERB1, BMF, BMPR2, C12orf75, C3orf52, C8orf44, CACNB3, CALB2, CAPN2, CAPRIN2,
CARMIL1, CAV1, CAV2, CCN1, CCND2, CCNL2, CD109, CD52, CD58, CD9, CDH1, CEMIP, CHI3L1, CHRNA9, CLDN6, CLK4, CLMN, CLTB, CLTC-IT1, CNTNAP3, COL6A1, CORO2B, CPA4, CPA6, CPNE2,
CRABP2, CREB5, CRYAA, CSF1, CSMD3, CST1, CST2, CST4, CTSE, CXCL8, DAB2, DDR1, DGKA, DLGAP1-AS1, DLX2, DNAH17, DOCK11, DOCK9, DPEP1, DPYSL3, DUSP1, DUSP5P1, EBLN2, ECM1, EDN1,
EEF1A2, EEIG1, EFHC1, EGFR, EGR1, EHD2, EID3, ELOVL1, EPB41L1, ETS1, FAM223B, FAM227A, FLJ16734, FLJ36840, FLJ44124, FLJ45950, FLRT2, FLRT3, FOS, FOSL2, FSTL3, FURIN, GABBR1, GABRE, GAS5,
GCNT4, GOLGA4, GOLGA8A, GPC1, GPR157, GPR21, GPR52, GPRC5A, GPX8, GRAMD1A, GRB10, GSAP, GSTA1, GSTA2, GULP1, HEY1, HEY2, HMOX1, HNF1A-AS1, HSPA12A, HSPB8, HTR1D, IER3, IGFL2, IGFL4,
INAVA, INHBE, ITGA2, ITGA3, ITGA5, ITGA6, ITGB4, ITPR3, JAG1, JUNB, KATNAL1, KCNJ10, KDELR3, KDM7A, KIAA0040, KITLG, KLK6, KLRC3, KLRC4, KLRC4-KLRK1, KLRK1, KPNA7, KRCC1, KREMEN1, KRT7,
KRT80, L1CAM, LAMA3, LAMB3, LAPTM5, LARP6, LFNG, LINC00328, LINC00852, LINC01555, LIPH, LMCD1, LOC100130428, LOC100130876, LOC100131541, LOC100132099, LOC100133299, LOC100133315, LOC100287934, LOC100508226, LOC286297, LOC389834, LOC642947, LOC653080, LOXL2,
LRRC75A, LRRN4, LTBP2, MACF1, MACROH2A2, MALAT1, MALT1, MAML2, MAPRE3, MFAP2, MFAP3, MFGE8, MICAL2, MIR186, MIR21, MIR221, MIR224, MIR24-2, MIR30E, MIR32, MMP1, MMP7, MPP1, MPP3, MSH5,
MSLN, MT1F, MTMR11, MYBPH, MYOF, NAIP, NANOGP1, NAPB, NAV3, NBEAL2, NCF2, NDFIP1, NDRG1, NECTIN3, NEDD9, NGFR, NOTCH2NLA, NPNT, NPTXR, NRP2, NSUN6, NTAN1, NTSR1, NUAK2, OCR1,
OLFML3, ORMDL2, OSBPL10, P2RY4, PABPC1L, PACS1, PAEP, PARGP1, PARP2, PAX6, PCID2, PDGFB, PFKFB3, PGM2L1, PLAC8, PLAT, PLAU, PLAUR, PLCB2, PLEKHA2, PLEKHM3, PLXNA2, PLXNA3, PMEPA1, POLR1HASP,
POTEH, PRF1, PRO2012, PRSS23, PRSS8, PTPRJ, QPCT, RASA4, RASGRP3, RASSF2, RBMY2EP, RBP1, RNF157, RNF213, RRAS, RSRP1, S100A10, S100A3, SCARNA7, SCARNA9, SDC3, SEC61G, SEL1L3, SEMA3C, SERPINA3,
SERPINB2, SERPINE1, SERPINE2, SGCB, SH3TC2, SKIL, SLC16A4, SLC2A1, SLC2A14, SLC2A3, SLC7A5P1, SLC7A7, SLCO4A1, SMG1P1, SMG1P2, SMG1P3, SMG1P5, SMPDL3B, SND1-IT1, SNHG1, SNORA1, SNORA16B, SNORA27, SNORA29, SNORA30,
SNORA50A, SNORA54, SNORA67, SNORA70B, SNORA75, SNORD102, SNORD117, SNORD12C, SNORD13P2, SNORD14C, SNORD14E, SNORD20, SNORD22, SNORD26, SNORD27, SNORD28, SNORD30, SNORD36A, SNORD42A, SNORD42B, SNORD44, SNORD4A, SNORD52, SNORD56B, SNORD59A,
SNORD6, SNORD77, SNORD78, SPARC, SPINK1, SPINT1, SPOPL, SPP1, STAG3L2, STAG3L3, STK17B, STK39, STRA6, SUGT1P1, SULF2, SYTL2, TAGLN2, TAGLN3, TANC1, TANC2, TAS2R14, TAS2R19, TAS2R20, TAS2R3, TAS2R31,
TAS2R4, TAS2R43, TAS2R45, TAS2R46, TAS2R50, TBC1D32, TENM3, TEP1, TEX15, TGFB2, TGFBR3, TGM2, TIMP4, TINAGL1, TMC7, TMEM37, TMEM51, TMSB4X, TMSB4XP6, TNFRSF19, TNFRSF9, TNFSF15, TNS1, TOM1L1, TRIM29,
TSPAN1, TSPAN15, TSPAN5, TTC39A, TUBA4A, TXLNGY, UBASH3B, UBE2E2, UBXN10, VCAN, VLDLR, WASH5P, WEE1, WNK1, ZBED2, ZDHHC2, ZNF185, ZNF721, ZNF827, ZNF841, ZNF860
